Screen: Regulation of cancer cell response to immune system in 4T1, BALB/c +OVA VS. BALB/c Foxn1nu/nu hosts
Species: Mus musculus
Database: BioGRID ORCS
Description: Analysis of sgRNA in wildtype hosts pre-vaccinated with ovalbumin vs. immune-deficient hosts|Significant negative score indicates depletion of sgRNA in wt compared to immuno-deficent host
Cells: 4T1 (Breast Adenocarcinoma Cell Line)
Setup: Implantation to Mouse Model, 16 Days, BALB/c +OVA VS. BALB/c Foxn1nu/nu hosts
Phenotype: tumorigenicity
Library: MusCK 2.0 (CRISPRn, knockout, Cas9)
Format: in vivo, positive and negative selection
Genes scored: 83
Analysis: MaGeCK
Hit criterion: Score.2 (p-Value) < 0.001 OR Score.4 (p-Value) < 0.001
Study: Wang X (2021), PMID 34582788

Hits (9):
- Cop1 (COP1, E3 ubiquitin ligase): MAGeCK neg score 8.26e-14
- Irf1 (interferon regulatory factor 1): MAGeCK neg score 3.07e-07
- Stat1 (signal transducer and activator of transcription 1): MAGeCK neg score 7.38e-07
- Zmym2 (zinc finger, MYM-type 2): MAGeCK neg score 2.63e-05
- Fus (fused in sarcoma): MAGeCK neg score 3.04e-05
- Trim24 (tripartite motif-containing 24): MAGeCK neg score 3.88e-05
- Jak2 (Janus kinase 2): MAGeCK neg score 6.19e-05
- Jak1 (Janus kinase 1): MAGeCK neg score 8.25e-05
- Ddx25 (DEAD box helicase 25): MAGeCK neg score 0.857
